Gene set: BRD-K33379087_tivantinib_A549_24_h_3.33_um
Species: Homo sapiens
Database: Harmonizome dataset LINCS L1000 CMAP Signatures of Differentially Expressed Genes for Small Molecules
Set type: small molecule perturbation
Association: gene-small molecule associations by differential expression of gene following small molecule perturbation
Measurement: gene expression by L1000 assay

Increased expression (12):
- DRAM1 (DNA damage regulated autophagy modulator 1)
- 1060P11.3
- CD44 (CD44 molecule (IN blood group))
- ISOC1 (isochorismatase domain containing 1)
- IGHM (immunoglobulin heavy constant mu)
- CCL2 (C-C motif chemokine ligand 2)
- SORL1 (sortilin related receptor 1)
- GADD45A (growth arrest and DNA damage inducible alpha)
- IGLJ3 (immunoglobulin lambda joining 3)
- EXT1 (exostosin glycosyltransferase 1)
- IGL (immunoglobulin lambda locus)
- H2BC5 (H2B clustered histone 5)

Decreased expression (13):
- LSM5 (LSM5 homolog, U6 small nuclear RNA and mRNA degradation associated)
- TOP2A (DNA topoisomerase II alpha)
- LCN2 (lipocalin 2)
- BRCA1 (BRCA1 DNA repair associated)
- FBP1 (fructose-bisphosphatase 1)
- VAV3 (vav guanine nucleotide exchange factor 3)
- LAMP5 (lysosome associated membrane protein 5)
- AGR2 (anterior gradient 2, protein disulphide isomerase family member)
- LEF1 (lymphoid enhancer binding factor 1)
- LXN (latexin)
- UBE2C (ubiquitin conjugating enzyme E2 C)
- NRGN (neurogranin)
- PSPH (phosphoserine phosphatase)
